# 7d IPA

Organism: Rattus norvegicus
Source: Enrichr library TG GATES 2020
Set type: genes differentially expressed in rat or human cells and tissues after a compound
Resource: https://toxico.nibiohn.go.jp/english/

Genes (290):
Abcc3, Abcg2, Ablim1, Acer2, Acsm2, Acsm5, Adh4, Adora2b, Agmo, Ahctf1, Akr1c3, Aldh1a1, Aldh1a7, ALDR5, Ankh, Ankrd44, Anxa1, Apoc4, Apol9a, Aqp11, Arhgap12, Arhgap6, Arhgef26, Arl6ip1, Arrdc3,
Asb14, Asl, Asns, Atf3, Atp1b1, Aurkb, B4galnt1, Bag2, Bcl2l1, Bdh2, Btg2, C2h4orf46, Ca2, Ca3, Capns1, Ccer2, Ccnd1, Ccne1, Ccnf, Cd14, Cdc20, Cdc50b, Cdca8, Cdh17, Cdkn3,
Cenpk, Chic1, Chmp4c, Cldn10, Clec14a, Clybl, Cmtm6, Col1a1, Col1a2, Col5a1, Crat, Crebrf, Crem, Crlf1, Csad, Csrp1, Ctsd, Cux2, Cxcl10, Cyp1a1, Cyp1a2, Cyp27a1, Cyp2a1, Cyp2c13, Ddhd1,
Dguok, Dhrs7, Dsg2, Dusp6, Echdc1, Ednra, Eef1akmt1, Efna5, Egr2, Elapor1, Enpp2, Erg28, Ero1b, Esco2, Extl1, Fam13a, Fam89a, Fbxo46, Flcn, Fmo5, Fosb, Foxa2, Foxa3, Frmd6, Fzd1,
Gas6, Gbp7, Gde1, Glyatl2, Gpam, Gpnmb, Gpr158, Gpt, Gsta3, H2ax, Hao2, Hdac2, Hmmr, Hmox1, Hs2st1, Hsd11b1, Hsdl2, Hyls1, Ifnar2, Ifrd1, Igf2bp3, Igfals, Igfbp2, IGHM, Igll2,
Ikzf5, Il33, Il6r, Inhbe, Irs2, Itga2b, Jchain, Jun, Jund, Kif11, Kif20a, Klhl24, Knstrn, Cdk1, LOC100909928, LOC102546572, LOC501038, Lox, Lurap1l, Lyst, Map4k3, Marveld1, MCHM2, Mcm6, Mcm7,
Mdc1, Mgam, Mid1ip1, Mt2, Mtmr12, Mup4l1, Mybl1, Myo7b, Naprt, Ncoa5, Nectin2, Net1, Neu2, Nfe2, Noct, Nox4, Nrbp2, Nrep, Nt5e, Nucb2, Nusap1, Obp3, Olr59, Opn3, Omd,
Osgin1, Otub2, P4ha1, Pak1, Paqr9, Pclaf, Pcmtd2, Pcsk6, Pde4b, Pdk4, Pfkfb1, Phlda3, Pkdcc, Pklr, Pkp2, Pla2g12a, Plaat3, Plekhb1, Plpp3, Plscr1, Poc1b, Poteml2, Ppara, Ppp1r10, Ppp2r1b,
Ppp2r5e, Prcp, Prlr, Proser2, Prr12, Pttg1, R3hdm2, Rab30, Ralgapa1, Rapgef4, Rapgef5, RBM12B1, Rcan1, Rcan2, Rdh5, Rgs16, Rgs5, Rhoal1, Rhob, Rnf19a, Rrm1, Rtn4, Rxrg, Sall1, Sclt1,
Senp7, Serf1, Serpina7, Sgk1, Sh3bp5, Sik2, Simc1, Skil, Slc10a2, Slc13a4, Slc16a10, Slc16a13, Slc22a30, Slc22a5, Slc22a8, Slc25a25, Slc38a3, Slc48a1, Slc4a4, Slc8a1, Slc9d1, Smim22, Smpd3, Socs2, Sorl1,
Spin2b, Spsb4, Srd5a1, St6galnac4, Stac3, Sulf2, Sult2a6, Tagln, Tcf19, Tent5c, Thoc5, Tle1, Tm7sf2, Tmem144, Tprn, Trappc6b, Trim24, Trim36, Trio, Tsc22d1, Tstd1, Tubb5, Tusc3, Tut4, Tyw1,
Ube2c, Ube2t, Ugt2b34, Ugt2b34l1, Uri1, Vav2, Vps26b, Xiap, Xpnpep2, Zdhhc23, Zfp207, Zfp385b, Zfp523, Zfp869, Zscan26
